CPC016 SKB 24H-dmp 543-10.0
Homo sapiens, Enrichr library LINCS L1000 Chem Pert

Set type: genes differentially expressed after treatment with a drug or compound
Resource: https://clue.io/

Up-regulated or higher (78):
- ADAMTS8 (ADAM metallopeptidase with thrombospondin type 1 motif 8)
- AKAP9 (A-kinase anchoring protein 9)
- ANAPC5 (anaphase promoting complex subunit 5)
- ANK1 (ankyrin 1)
- APOA1 (apolipoprotein A1)
- ASPN (asporin)
- ATXN10 (ataxin 10)
- AURKA (aurora kinase A)
- BEX4 (brain expressed X-linked 4)
- BRD3OS (BRD3 opposite strand)
- CCP110 (centriolar coiled-coil protein 110)
- CCR1 (C-C motif chemokine receptor 1)
- CEP57 (centrosomal protein 57)
- CMAS (cytidine monophosphate N-acetylneuraminic acid synthetase)
- CNPY3 (canopy FGF signaling regulator 3)
- COMT (catechol-O-methyltransferase)
- CTRB2 (chymotrypsinogen B2)
- DNAJB1 (DnaJ heat shock protein family (Hsp40) member B1)
- ETF1 (eukaryotic translation termination factor 1)
- FBXO21 (F-box protein 21)
- FERMT2 (FERM domain containing kindlin 2)
- FKBP1A (FKBP prolyl isomerase 1A)
- FRZB (frizzled related protein)
- GINS3 (GINS complex subunit 3)
- GOLGA2 (golgin A2)
- GSAP (gamma-secretase activating protein)
- GUF1 (GTP binding elongation factor GUF1)
- HMOX1 (heme oxygenase 1)
- HUNK (hormonally up-regulated Neu-associated kinase)
- HUS1 (HUS1 checkpoint clamp component)
- IGKC (immunoglobulin kappa constant)
- IGLV6-57 (immunoglobulin lambda variable 6-57)
- INF2 (inverted formin 2)
- ING1 (inhibitor of growth family member 1)
- KDM4A (lysine demethylase 4A)
- KIF22 (kinesin family member 22)
- LHCGR (luteinizing hormone/choriogonadotropin receptor)
- LHX1 (LIM homeobox 1)
- MPP3 (MAGUK p55 scaffold protein 3)
- MVB12B (multivesicular body subunit 12B)
- MVP (major vault protein)
- NPRL3 (NPR3 like, GATOR1 complex subunit)
- NR0B1 (nuclear receptor subfamily 0 group B member 1)
- NR0B2 (nuclear receptor subfamily 0 group B member 2)
- NR3C1 (nuclear receptor subfamily 3 group C member 1)
- NR4A2 (nuclear receptor subfamily 4 group A member 2)
- PIP4K2A (phosphatidylinositol-5-phosphate 4-kinase type 2 alpha)
- PLCE1 (phospholipase C epsilon 1)
- POLR1HASP (POLR1H antisense, pseudogene)
- PRDM2 (PR/SET domain 2)
- PTMA (prothymosin alpha)
- RAP1GDS1 (Rap1 GTPase-GDP dissociation stimulator 1)
- RBKS (ribokinase)
- SEC63 (SEC63 protein translocation regulator)
- SPICE1 (spindle and centriole associated protein 1)
- SPIDR (scaffold protein involved in DNA repair)
- SYTL2 (synaptotagmin like 2)
- TAPBPL (TAP binding protein like)
- TBX10 (T-box transcription factor 10)
- TMEM132A (transmembrane protein 132A)
- TP53BP2 (tumor protein p53 binding protein 2)
- TRAM2 (translocation associated membrane protein 2)
- UBE2L6 (ubiquitin conjugating enzyme E2 L6)
- UGDH (UDP-glucose 6-dehydrogenase)
- WASHC3 (WASH complex subunit 3)
- WSB1 (WD repeat and SOCS box containing 1)
- ZNF839 (zinc finger protein 839)
- ZNF84 (zinc finger protein 84)
- ZNF93 (zinc finger protein 93)
- ZNHIT1 (zinc finger HIT-type containing 1)
- ZNRF4 (zinc and ring finger 4)
- ZP2 (zona pellucida glycoprotein 2)
- ZPBP (zona pellucida binding protein)
- ZRSR2 (zinc finger CCCH-type, RNA binding motif and serine/arginine rich 2)
- ZSCAN12 (zinc finger and SCAN domain containing 12)
- ZSCAN16 (zinc finger and SCAN domain containing 16)
- ZYX (zyxin)
- ZZEF1 (zinc finger ZZ-type and EF-hand domain containing 1)

Down-regulated or lower (36):
APOC4, NTRK2, RARB, EPOR, HCG4B, DNAH17, ASGR2, CAPRIN2, AMPD2, COPZ2, ASH1L, PNLIPRP2, ATP7A, CHD7, ASMT, CENPN, CCL5, RNMT, HRH3, FGA, ARTN, ERCC5, C6orf62, DDX17, ALDH4A1,
DHRS12, EHMT1, FTSJ1, BABAM2, AKAP13, AMPD1, DNAJC4, PTPRF, FAM163A, ERG, CNIH1
